Organism: Mus musculus
Source: Enrichr library RNAseq Automatic GEO Signatures Mouse
Set type: genes differentially expressed between conditions of a GEO RNA-seq study

Up-regulated or higher (250):
Loricrin, Abca1, Abca5, Abcc4, Ablim1, Acer2, Ackr1, Acvr1b, Adgrg1, Alox5ap, Apod, Arid5b, Arl4d, Arrdc3, Bnc1, Atoh8, Atp6-ps, Auh, Bcar3, Bmal1, Bmf, Bmp2k, C1qa, C1qb, C1qtnf4,
Camk4, Capn8, Casp1, Castor1, Ccdc122, Ccdc62, Ccdc9b, Ccl6, Cd79a, Cebpb, Chd7, Chil3, Chst1, Cirbp, Clca3a1, Clec10a, Clec2d, Cnbd2, Col14a1, Col17a1, Col4a4, Col7a1, Cp, Cpne7, Cpne8,
CR974586.5, Cracdl, Cracr2b, Ctdsp2, Cuedc1, Cxcl12, Cxcr2, Cygb, Cyp2j9, Cyp4f13, Cyyr1, D930048N14Rik, Dact1, Dact2, Dapk1, Deptor, Dhrs3, Dhx32, Dio3, Duxbl1, Ednrb, Lbp, Emp2, Entpd1, Entpd3,
Epas1, Nbl1, Esam, Etfbkmt, Exoc3l4, Ezh1, F2r, F2rl1, Fabp3, Fam180a, Fam3c, Fcgr2b, Fcgr3, Fcgr4, Fetub, Fhl2, Fkbp5, Flot2, Furin, Garnl3, Gas6, Gdf1, Ggnbp1, Ggta1, Gm13889,
Gm28438, Gm28661, Gm29216, Gm42927, Gm4294, Gm8113, Gpihbp1, Gprc5a, Gria4, H3f3b, H6pd, Hook2, Hspb8, Icam1, Ifitm10, Ifitm6, Igf2, Inpp5k, Iqank1, Irak3, Irf2bp2, Jade2, Jak3, Kcna2, Kcnd3,
Kcnt1, Kdm3a, Khk, Klf9, Kndc1, Krt7, Krt8, Krtcap3, Ksr1, Lama5, Lancl1, Lcn2, Lfng, Lgals4, Lgalsl, Limk2, Lmcd1, Lmo4, Lpin3, Lrrn3, Ly6a, Gckr, Mapre3, Mettl27, Mgp,
Minar2, Mr1, Ms4a4a, mt-Atp8, mt-Cytb, mt-Nd4, mt-Nd5, mt-Nd6, Myzap, Ndrg2, Nell2, Neo1, Nfkbia, Nkain3, Nkx2-3, Nod1, Nop53, Npas2, Ntn4, Oxtr, Parn, Pcmtd1, Pecam1, Per1, Phyhd1,
Pink1, Pirb, Pla2g7, Plagl1, Plcd3, Plpp1, Plvap, Plxna4, Pnpla3, Ppp1r2, Prdm6, Prss33, Prtn3, Ptch2, Ptges, Pxn, Rap1gap, Rgma, Rnase4, Rnf125, Rorc, Rps13-ps1, Rps27, Ryr2, Scnn1b,
Sell, Sema3f, Sema6c, Septin4, Serpina3c, Sertad4b, Sez6l, Sfrp5, Sfxn3, Sgk1, Slc66a2, Sln, Smad3, Snai2, Sorcs1, Xdh, Sox21, Sphk1, Stxbp2, Sult5a1, Synpo, Tamalin, Tbc1d12, Tc2n, Tcf7l1,
Tgfbr3, Tgm2, Thnsl2, Tiam1, Tinagl1, Tmem100, Tmem176a, Tmem176b, Tmprss13, Trnp1, Trp73, Tsc22d1, Tshz2, Ttll10, Ttr, Tulp2, Usp3, Vsig2, Vwf, Wnt3a, Xpa, Ypel1, Zc3h6, Zfp385c, Zfp608

Down-regulated or lower (250):
Abcg5, AI464131, Anln, Ano10, Apba1, Arhgap11a, Arhgap19, Armcx4, Aspm, Atad2, Rad54l, Aurka, Aurkb, Bambi, BC055324, Birc5, Bmp3, Bmp7, Bub1, Bub1b, Cacybp, Camkk1, Casd1, Ccna2, Ccnb1,
Ccnb2, Ccne1, Ccnf, Cdc20, Cdc45, Cdc6, Cdc7, Cdca2, Cdca3, Cdca7, Cdca8, Cdk1, Cdkn1a, Cenpf, Cenph, Cenpi, Cenpn, Cep192, Cep55, Cgref1, Chaf1a, Chek1, Chn2, Chrna6, Chtf18,
Cip2a, Ckap2l, Cks2, Clspn, Clu, Col12a1, Col15a1, Col6a4, Crabp1, Crtap, Cthrc1, Cwh43, Cyb5b, Cyp51, Dcbld1, Dcbld2, Depdc1a, Dhcr24, Dhcr7, Cit, Dhfr, Diaph3, Dkk2, Dock5, Dpysl2,
E2f1, E2f2, E2f8, Ect2, Efcc1, Efemp2, Efr3b, Elovl6, Enpp1, Entpd5, Eogt, Erg28, Esco2, Espl1, Etv4, Exo1, Fasn, Fdps, Fgf13, Fhod3, Fignl1, Fkbp14, Foxm1, Fzd10, Gabra4,
Gabra5, Gen1, Gm10039, Gnai1, Gpsm2, H2ax, H2az1, Hapln1, Hmgcr, Hmgcs1, Hmmr, Hpgd, Hsd17b12, Ibsp, Idi1, Incenp, Insig1, Ints2, Iqgap3, Ism1, Itga4, Jam2, Kdelr2, Kif11, Kif14,
Kif15, Kif18b, Kif20a, Kif20b, Kif22, Kif23, Kif2c, Kif4, Knl1, Knstrn, Kntc1, Kpna2rt, Ldlr, Lmnb2, Lrrc15, Lss, Mad2l1, Mcm10, Mcm2, Mcm3, Mcm5, Me2, Mki67, Mmp16, Mns1,
Msmo1, Mthfd2, Mvd, Mycn, Nasp, Ncapg, Ncaph, Ndc80, Nde1, Nkd1, Nomo1, Notum, Nptx1, Nsd2, Nsdhl, Nsl1, Nucb1, Nuf2, Nusap1, P4ha1, Pals2, Paqr8, Pask, Pbk, Pcdh18,
Pcolce, Pif1, Pimreg, Pla2g2f, Pole, Pole4, Ppa1, Ppfia2, Prc1, Psat1, Psmc3ip, Ptn, Ptprs, Racgap1, Rad51ap1, Ran, Ranbp3l, Rbfox1, Rbl1, Recql4, Rrm2, Sall1, Scd2, Sema3d, Sema4d,
Sgms2, Sgo1, Sgo2a, Shcbp1, Ska3, Skp2, Slbp, Slc36a2, Slc8a3, Slco3a1, Slfn9, Smc2, Smpd3, Acat2, Sp6, Spag5, Spc24, Spc25, Sqle, Srebf2, Srsf7, St14, St6gal2, Stard4, Stip1,
Tac1, Tcf7, Tk1, Tmem132c, Tmem184b, Tmem97, Tmtc2, Tob1, Top2a, Tpx2, Trim59, Troap, Tspan2, Ttk, Tubb3, Tubb4b, Tyms, Ube2c, Uhrf1, Ung, Usp1, Wnt5a, Zfp275, Zfp367, Zwilch

Set: Bi-Directional Mesenchymal Transit Axin2Beta GSE109877 1
Study: GSE109877
